CPC001 HA1E 24H-mevastatin-10.0
Homo sapiens, Enrichr library LINCS L1000 Chem Pert

Set type: genes differentially expressed after treatment with a drug or compound
Resource: https://clue.io/

Up-regulated or higher (153):
ABCE1 ABI2 ACAD8 ADAP1 AFF1 AK2 AKR7A3 AKT3 ALOX5AP ANAPC5 ANKRD12 APMAP APOE ARHGAP6 ARID1A ARPC2 ASGR2 ATG3 BAHCC1 BAIAP3 BCAT2 BIK BIN3 BMP3 BTBD2
CAD CAPN10 CASC3 CCNA2 CD24 CD28 CD6 CD81 CDC14B CLASP2 CLEC4A COX7A2 COX7B CRADD CROCCP3 CRTC3 CRY2 CTSE DCAF6 DLEC1 DNAJB2 DRD1 DUSP7 EDNRA ELP4
ENTREP3 EPHA3 EPOR ESR1 FBXL6 FBXO24 FOSL2 FRS2 FUBP1 FZD9 GFI1 GNAT1 GPER1 GRIK1 GRWD1 GSTM1 GYS1 HAUS5 HK1 HLA-DRA HMGN5 HSPA13 HTR5A HUNK IGHM
IMPG1 INHBE IPPK IQCC KAT2B KAZALD1 KAZN KCNK7 KDM4A KDR KHDRBS1 KHDRBS2 KIAA0319 KLHL27 L1CAM LAMB4 LEPR LGALS3BP LOC440434 LOX LSM14A MARS1 MFSD1 MISP MLNR
NDUFAF5 NFATC3 NPAS2 NRF1 NRSN2 NRTN NSUN5 NTRK2 OPRM1 OXSM P2RY14 P2RY2 PCDH1 PKP3 PLA2G2E PLEKHH3 PNLIPRP2 PPARG PPP1CA PRAF2 PRX RABEPK RBCK1 RBM6 SLC26A1
STK10 STK39 SYNRG TAF6 TAOK1 TAPBPL TBC1D1 TCP11L1 TCTA TDRD3 TFAP2A TMT1A TRAPPC10 TRIM13 VIPAS39 WSB1 ZNF783 ZNF787 ZNF79 ZNF821 ZNHIT2 ZNHIT3 ZNHIT6 ZSCAN18 ZSCAN5A
ZSWIM1 ZWILCH ZWINT

Down-regulated or lower (137):
- AASS (aminoadipate-semialdehyde synthase)
- ABCB6 (ATP binding cassette subfamily B member 6 (LAN blood group))
- ABCG1 (ATP binding cassette subfamily G member 1)
- ADCY2 (adenylate cyclase 2)
- ADD1 (adducin 1)
- AFF2 (ALF transcription elongation factor 2)
- AGFG2 (ArfGAP with FG repeats 2)
- AKT1 (AKT serine/threonine kinase 1)
- ALOX15B (arachidonate 15-lipoxygenase type B)
- ANGEL2 (angel homolog 2)
- ANKRA2 (ankyrin repeat family A member 2)
- AP3D1 (adaptor related protein complex 3 subunit delta 1)
- APC2 (APC regulator of Wnt signaling pathway 2)
- APOO (apolipoprotein O)
- AQP1 (aquaporin 1 (Colton blood group))
- ARF1 (ARF GTPase 1)
- ARID5B (AT-rich interaction domain 5B)
- ARL4C (ARF like GTPase 4C)
- ARMC9 (armadillo repeat containing 9)
- ASF1A (anti-silencing function 1A histone chaperone)
- ASIC2 (acid sensing ion channel subunit 2)
- ASPH (aspartate beta-hydroxylase)
- ATF7IP (activating transcription factor 7 interacting protein)
- ATG2B (autophagy related 2B)
- ATP1A1 (ATPase Na+/K+ transporting subunit alpha 1)
- ATP2B2 (ATPase plasma membrane Ca2+ transporting 2)
- BBX (BBX high mobility group box domain containing)
- BCLAF1 (BCL2 associated transcription factor 1)
- BID (BH3 interacting domain death agonist)
- BIN1 (bridging integrator 1)
- BLVRA (biliverdin reductase A)
- BLZF1 (basic leucine zipper nuclear factor 1)
- BMP1 (bone morphogenetic protein 1)
- BSPRY (B-box and SPRY domain containing)
- BTD (biotinidase)
- BTN2A2 (butyrophilin subfamily 2 member A2)
- BZW1 (basic leucine zipper and W2 domains 1)
- C11orf71 (chromosome 11 open reading frame 71)
- C2 (complement C2)
- CA5B (carbonic anhydrase 5B)
- CADM3 (cell adhesion molecule 3)
- CALU (calumenin)
- CAV1 (caveolin 1)
- CBS (cystathionine beta-synthase)
- CCDC59 (coiled-coil domain containing 59)
- CCNF (cyclin F)
- CD6 (CD6 molecule)
- CD84 (CD84 molecule)
- CDC42EP2 (CDC42 effector protein 2)
- CDK13 (cyclin dependent kinase 13)
- CDKN2A (cyclin dependent kinase inhibitor 2A)
- CDKN2D (cyclin dependent kinase inhibitor 2D)
- CEP72 (centrosomal protein 72)
- CFLAR (CASP8 and FADD like apoptosis regulator)
- CHD7 (chromodomain helicase DNA binding protein 7)
- CHD8 (chromodomain helicase DNA binding protein 8)
- CHI3L1 (chitinase 3 like 1)
- CHRNA4 (cholinergic receptor nicotinic alpha 4 subunit)
- CLEC16A (C-type lectin domain containing 16A)
- CLUL1 (clusterin like 1)
- COBLL1 (cordon-bleu WH2 repeat protein like 1)
- CRHR1 (corticotropin releasing hormone receptor 1)
- CRYGA (crystallin gamma A)
- CST8 (cystatin 8)
- CTNND1 (catenin delta 1)
- CUL3 (cullin 3)
- CYP1A1 (cytochrome P450 family 1 subfamily A member 1)
- CYP2A6 (cytochrome P450 family 2 subfamily A member 6)
- CYP2A7 (cytochrome P450 family 2 subfamily A member 7)
- DCK (deoxycytidine kinase)
- DCUN1D4 (defective in cullin neddylation 1 domain containing 4)
- DDX6 (DEAD-box helicase 6)
- DEPDC5 (DEP domain containing 5, GATOR1 subcomplex subunit)
- DHRS7 (dehydrogenase/reductase 7)
- DNAL4 (dynein axonemal light chain 4)
- DPP6 (dipeptidyl peptidase like 6)
- DTNA (dystrobrevin alpha)
- EED (embryonic ectoderm development)
- EEF1A2 (eukaryotic translation elongation factor 1 alpha 2)
- EIF2S2 (eukaryotic translation initiation factor 2 subunit beta)
- EIF4E2 (eukaryotic translation initiation factor 4E family member 2)
- ENOPH1 (enolase-phosphatase 1)
- EPB41L2 (erythrocyte membrane protein band 4.1 like 2)
- ETV3 (ETS variant transcription factor 3)
- EXT2 (exostosin glycosyltransferase 2)
- FADS3 (fatty acid desaturase 3)
- FARSA (phenylalanyl-tRNA synthetase subunit alpha)
- FBXO9 (F-box protein 9)
- FGF2 (fibroblast growth factor 2)
- FKBP4 (FKBP prolyl isomerase 4)
- FLNB (filamin B)
- FNDC4 (fibronectin type III domain containing 4)
- GADD45B (growth arrest and DNA damage inducible beta)
- GFI1B (growth factor independent 1B transcriptional repressor)
- GFRA2 (GDNF family receptor alpha 2)
- GRM2 (glutamate metabotropic receptor 2)
- GRN (granulin precursor)
- GRTP1 (growth hormone regulated TBC protein 1)
- GUK1 (guanylate kinase 1)
- H4C4 (H4 clustered histone 4)
- HAVCR1 (hepatitis A virus cellular receptor 1)
- HFE (homeostatic iron regulator)
- HLA-DMA (major histocompatibility complex, class II, DM alpha)
- HMGCS1 (3-hydroxy-3-methylglutaryl-CoA synthase 1)
- HNRNPA3 (heterogeneous nuclear ribonucleoprotein A3)
- JUN (Jun proto-oncogene, AP-1 transcription factor subunit)
- KCTD5 (potassium channel tetramerization domain containing 5)
- KLF9 (KLF transcription factor 9)
- LDAH (lipid droplet associated hydrolase)
- LOXL3 (lysyl oxidase like 3)
- LPGAT1 (lysophosphatidylglycerol acyltransferase 1)
- MCUR1 (mitochondrial calcium uniporter regulator 1)
- NFATC4 (nuclear factor of activated T cells 4)
- NUSAP1 (nucleolar and spindle associated protein 1)
- PIGB (phosphatidylinositol glycan anchor biosynthesis class B)
- PIN1 (peptidylprolyl cis/trans isomerase, NIMA-interacting 1)
- POP4 (POP4 ribonuclease P/MRP subunit)
- PPIL2 (peptidylprolyl isomerase like 2)
- PRCP (prolylcarboxypeptidase)
- PTPN1 (protein tyrosine phosphatase non-receptor type 1)
- QTMAN (queuosine-tRNA mannosyltransferase)
- REX1BD (required for excision 1-B domain containing)
- RGS2 (regulator of G protein signaling 2)
- RXYLT1 (ribitol xylosyltransferase 1)
- SKIC2 (SKI2 subunit of superkiller complex)
- SLC5A6 (solute carrier family 5 member 6)
- SMNDC1 (survival motor neuron domain containing 1)
- SSBP2 (single stranded DNA binding protein 2)
- SYK (spleen associated tyrosine kinase)
- TIMP2 (TIMP metallopeptidase inhibitor 2)
- TMEM109 (transmembrane protein 109)
- TNIP1 (TNFAIP3 interacting protein 1)
- TRAPPC14 (trafficking protein particle complex subunit 14)
- TSKU (tsukushi, small leucine rich proteoglycan)
- UBE3B (ubiquitin protein ligase E3B)
- URI1 (URI1 prefoldin like chaperone)
- XBP1 (X-box binding protein 1)
